Organism: Homo sapiens
Source: Enrichr library Proteomics Drug Atlas 2023
Set type: proteins whose abundance changes after treatment with a compound
Resource: https://www.nature.com/articles/s41587-022-01539-0

Up-regulated or higher (146):
PTTG1 KNL1 BUB1B POC1B OIP5 SOD1 RNF168 CCNA2 PHF19 DNMT3A PPP1R12B STOML2 TTLL4 ZNF335 OAF CCNB1 UBE2C NAIF1 ZNF142 UBE2S CNPY2 APEX2 FDX1 MTFR2 SKA2
ATP5F1D TXN2 USP31 ZXDC NUF2 MTBP ANLN KNSTRN GNA12 TBCA SHCBP1 DYNLRB1 MYH10 ZUP1 SMTN PGAM1 MRPS6 MKI67 EXO1 KIF2C CKAP2 SUV39H1 MT1F UBR7 LZTS1
INCENP NPHP3 FAM86B2 RBIS CCDC86 CDC20 ZNF616 CLNS1A ENO1 PBK GTSF1 SENP6 RABEP2 CKM SKP2 SUMO3 SACK1D PEBP1 ELOC ZNF543 MPHOSPH9 CRYBG2 RAD54B ETV3 HMMR
FYRD1 TPX2 CDCA8 DNAAF2 SLF1 DOP1A NEMP1 TACC3 PSRC1 TOP2A RNF187 YBX1 PDP2 ZNF2 TENT4B TNKS2 CCNA1 IFNAR1 SLC25A39 RGN KIF22 AURKA HELLS MT2A SPRTN
SCD JPT1 TTC7A CENPF DIXDC1 ACD GPSM2 ARHGAP19 CTBS CCNB2 PIMREG KIF20A EIF1AD CDCA2 TMEM147 KSR2 SNRNP35 GINS4 PLK1 ANP32A GTSE1 BRD10 SGO2 KMT2B FAM8A1
SET HOXA10 ZNF268 KPNA2 MIMS1 AEBP2 KMT5A ZNF217 MIEF1 SHANK2 ALG5 BUB1 POFUT2 NDUFS6 UBE3D TLE1 TSR2 CELSR3 ID1 DLGAP5 CPAP

Down-regulated or lower (144):
ABCC2, ACSS2, ADCY5, AGPAT4, ANKS6, APOB, ARL8A, ARSD, AZGP1, B4GALT5, BAIAP2, BBS7, BRD9, CALHM2, CCAR2, CCDC158, CCN3, CD63, CHMP4C, CHRD, CLTB, COL14A1, CRTC3, CSNK1A1L, DAGLB,
DAP, DNAH6, DNAH9, E2F7, EMP3, ETAA1, F5, FAM124A, FAM161A, FAM241B, FAR2, FAS, FBXW2, FBXW4, FGFBP1, FTL, G6PD, GFOD1, GINM1, GLTP, GPN2, H1-0, HFE, HIVEP2, HMGN4,
HMOX1, HNRNPC, IFT70B, IL13RA1, ITGAM, KIAA0513, KIAA1217, KLF10, LAMA3, LIPH, LMBRD1, LOC400499, LRFN4, LRP6, MARCHF6, MARCKS, MARCKSL1, MBP, MCFD2, MDM2, METTL22, MIB2, MID1IP1, MIS12, MSRA,
MXRA7, MYADM, MYO1G, NADSYN1, NBR1, NCOA4, NDFIP2, NOL3, NOMO1, NUDT6, PCDH1, PIP, PLEKHB2, PPP2R5B, PRKX, PRNP, PRODH, RAB19, RAP2A, RAPGEF2, RGP1, RGS20, RRAS, S100A14, SEPTIN4,
SIRT3, SKIL, SLC26A6, SLC29A2, SLC30A6, SLC35C1, SLC38A2, SLC45A4, SLC61A1, SLC7A11, SPEG, SPG11, ST7, STARD3NL, SULT1A3, TCP11L1, TIMP3, TM7SF3, TMC4, TMC6, TMEM135, TMEM14C, TMEM160, TNFRSF10B, TNFSF9,
TOM1L2, TSN, TTC17, TUBAL3, TYMP, UBE2L6, UBL3, UQCR10, VPS13A, VTN, WDR90, WHAMM, YPEL5, ZBTB41, ZC3H12C, ZCCHC24, ZNF189, ZNF444, ZNF525

Gene set: Acamprosate
